# CPC012 HA1E 6H-BRD-K95895342-10.0

Organism: Homo sapiens
Source: Enrichr library LINCS L1000 Chem Pert
Set type: genes differentially expressed after treatment with a drug or compound
Resource: https://clue.io/

Up-regulated or higher (91):
- AASS (aminoadipate-semialdehyde synthase)
- ADGRG1 (adhesion G protein-coupled receptor G1)
- AGL (amylo-alpha-1,6-glucosidase and 4-alpha-glucanotransferase)
- ALDH3A2 (aldehyde dehydrogenase 3 family member A2)
- ALG12 (ALG12 alpha-1,6-mannosyltransferase)
- CALY (calcyon neuron specific vesicular protein)
- CTSE (cathepsin E)
- CXCR4 (C-X-C motif chemokine receptor 4)
- DCAF11 (DDB1 and CUL4 associated factor 11)
- DKFZP434A062 (uncharacterized LOC26102)
- DPF2 (double PHD fingers 2)
- DTNA (dystrobrevin alpha)
- DTX2 (deltex E3 ubiquitin ligase 2)
- EDEM1 (ER degradation enhancing alpha-mannosidase like protein 1)
- ENDOU (endonuclease, poly(U) specific)
- EPHA3 (EPH receptor A3)
- ERO1A (endoplasmic reticulum oxidoreductase 1 alpha)
- FERMT2 (FERM domain containing kindlin 2)
- FKBP1A (FKBP prolyl isomerase 1A)
- HTR3A (5-hydroxytryptamine receptor 3A)
- HUNK (hormonally up-regulated Neu-associated kinase)
- HUS1 (HUS1 checkpoint clamp component)
- IGFALS (insulin like growth factor binding protein acid labile subunit)
- IGHM (immunoglobulin heavy constant mu)
- IL16 (interleukin 16)
- INO80B (INO80 complex subunit B)
- IQGAP1 (IQ motif containing GTPase activating protein 1)
- JMJD7 (jumonji domain containing 7)
- KAT7 (lysine acetyltransferase 7)
- KCNA3 (potassium voltage-gated channel subfamily A member 3)
- KHDRBS3 (KH RNA binding domain containing, signal transduction associated 3)
- KIF22 (kinesin family member 22)
- KNG1 (kininogen 1)
- LDLRAP1 (low density lipoprotein receptor adaptor protein 1)
- LHCGR (luteinizing hormone/choriogonadotropin receptor)
- LONP2 (lon peptidase 2, peroxisomal)
- MAP2K2 (mitogen-activated protein kinase kinase 2)
- MEIS3P1 (Meis homeobox 3 pseudogene 1)
- MPZL1 (myelin protein zero like 1)
- MT1G (metallothionein 1G)
- MTMR7 (myotubularin related protein 7)
- NBR1 (NBR1 autophagy cargo receptor)
- NCR3 (natural cytotoxicity triggering receptor 3)
- NPDC1 (neural proliferation, differentiation and control 1)
- NPEPL1 (aminopeptidase like 1)
- NPHP4 (nephrocystin 4)
- NPHS1 (NPHS1 adhesion molecule, nephrin)
- NPM1 (nucleophosmin 1)
- NR4A1 (nuclear receptor subfamily 4 group A member 1)
- NR4A3 (nuclear receptor subfamily 4 group A member 3)
- NTRK2 (neurotrophic receptor tyrosine kinase 2)
- OGFOD1 (2-oxoglutarate and iron dependent oxygenase domain containing 1)
- OSBPL7 (oxysterol binding protein like 7)
- PATJ (PATJ crumbs cell polarity complex component)
- PHKA1 (phosphorylase kinase regulatory subunit alpha 1)
- PIP4K2A (phosphatidylinositol-5-phosphate 4-kinase type 2 alpha)
- PKLR (pyruvate kinase L/R)
- PLEKHH3 (pleckstrin homology, MyTH4 and FERM domain containing H3)
- PLXNB2 (plexin B2)
- POU4F2 (POU class 4 homeobox 2)
- PPP1R13L (protein phosphatase 1 regulatory subunit 13 like)
- PPP1R14B (protein phosphatase 1 regulatory inhibitor subunit 14B)
- PRY (PTPN13 like Y-linked)
- PSG3 (pregnancy specific beta-1-glycoprotein 3)
- PTMA (prothymosin alpha)
- PTPN21 (protein tyrosine phosphatase non-receptor type 21)
- PTPRC (protein tyrosine phosphatase receptor type C)
- REEP4 (receptor accessory protein 4)
- RPA1 (replication protein A1)
- RREB1 (ras responsive element binding protein 1)
- SIGLEC8 (sialic acid binding Ig like lectin 8)
- SOX11 (SRY-box transcription factor 11)
- SPICE1 (spindle and centriole associated protein 1)
- SYNRG (synergin gamma)
- TAOK2 (TAO kinase 2)
- TBC1D1 (TBC1 domain family member 1)
- TCF21 (transcription factor 21)
- TIMP3 (TIMP metallopeptidase inhibitor 3)
- TRPM3 (transient receptor potential cation channel subfamily M member 3)
- UBR7 (ubiquitin protein ligase E3 component n-recognin 7)
- WASHC3 (WASH complex subunit 3)
- WNT7A (Wnt family member 7A)
- WSB2 (WD repeat and SOCS box containing 2)
- ZNF839 (zinc finger protein 839)
- ZNF84 (zinc finger protein 84)
- ZNF93 (zinc finger protein 93)
- ZNRF4 (zinc and ring finger 4)
- ZP2 (zona pellucida glycoprotein 2)
- ZRSR2 (zinc finger CCCH-type, RNA binding motif and serine/arginine rich 2)
- ZZEF1 (zinc finger ZZ-type and EF-hand domain containing 1)
- ZZZ3 (zinc finger ZZ-type containing 3)

Down-regulated or lower (48):
EIF2S2, CCL18, DHX29, GLP2R, ATP2A3, CNTNAP1, DIAPH2-AS1, CACNG4, ACO2, QTGAL, CIB2, GAPDH, DPY19L4, BUB1, CELA2B, CD7, ADGRB1, BBIP1, APRT, BCL7A, ADCY2, ATF7IP, ARHGAP25, ARPP19, CACNB1,
ADAMTS2, EPB41L2, AP3S2, AP3D1, REX1BD, CLDN7, BAHD1, PRKAR1B, CHD7, ACOX3, ACTL7B, CPS1-IT1, ALDH6A1, AICDA, CALM1, FAIM, ACTL8, HCG4B, ERBIN, EIF3M, DNAH3, ADH7, HLA-DRA
